Organism: Homo sapiens
Source: Enrichr library RummaGEO DrugPerturbations 2025
Set type: genes differentially expressed after treatment with a drug or compound
Resource: https://rummageo.com/

Up-regulated or higher (348):
EIF5, C11orf16, ITPR1, RAB7A, HSD17B7, ZNF691, C16orf89, CLDN5, LGMN, SQLE, M6PR, SIK3, STBD1, FYRD1, PRKN, MT1E, MED18, TMEM41B, NEMP1, PPP1R10, CES1, LAMA2, MAT2A, PTGER4, WDR59,
STARD4, CCDC71, SELENOI, GNPDA1, SH3PXD2B, TRIM25, AKR1C1, SURF6, ECHDC2, YTHDF1, NBPF15, YLPM1, ATP6V1E1, TRAM2, GTSE1, GNS, STRIP2, MMP12, CSGALNACT2, SMYD4, ERBB2, INSIG1, TJP2, ATP6V0A2, LPAR3,
PABIR1, PEX6, HSF4, ZNF91, NSDHL, HMGCS1, PLBD2, ATP6V0E1, SCG5, ZSCAN12, ERG28, SYT16, WDR81, MC1R, CLIP2, WDR19, STEAP1, ZNF142, ST3GAL6, RDH11, ARHGAP21, ZNF646, NDST2, SC5D, WNT9A,
EEPD1, ALDOC, XDH, CLUH, COL18A1, CD46, UNK, ADAMTSL4, SLX4, ZNF239, NPAS1, IDI1, LPIN1, APH1B, CTNS, VAT1, SMTN, TBC1D13, CCDC93, TTLL4, ZBTB45, ZBED5, FDPS, PHGDH, SGSH,
DEPP1, RIPK1, DCHS2, OLFM1, CAMK2N1, HLA-DMA, METTL13, PLEKHM1, RAB5B, LHX4, ZNF823, CTSA, GTF3C1, SERINC5, CHRNA10, RBSN, REEP2, TOP3A, LMBR1, ABTB1, DYNLRB1, RASA3, PTDSS2, CTSB, ZNF81,
HJURP, SLC5A3, ZKSCAN1, NCOA5, FDFT1, SIX1, MTRFR, NPC1, NLGN2, ATP6V1B2, HLA-F, CNOT4, ARHGAP27, ZNF852, PLIN2, APP, PCF11, BANP, TMEM177, FBXO31, GPNMB, VPS53, LRATD2, B4GALNT1, RNF145,
KAT14, TRMT5, IQGAP3, DCAF7, ENTPD6, EPAS1, COPRS, GAA, HPCAL1, RBM12B, TRIM13, PRR14L, ASCL5, NRROS, GDNF, FADS2, PTGES, FADD, FAM174B, DTX2, SP5, CCNF, RGS12, ZNF318, HACD1,
USP51, ZC3H4, ZNF783, CHRNB4, AURKB, MKI67, CLCN7, DHCR7, ACD, ABT1, KIF2C, MMAB, NPHP4, MAP3K6, CSTB, IL27RA, CTTN, CHD8, MUSK, SDR42E1, HS1BP3, PRKD1, QPRT, CENPL, NLGN4Y,
CPT1C, ZNF76, CDK13, MSMO1, HOXC13, SREBF2, CARS2, KIAA0930, SLC27A3, NMUR1, CRTC3, INTS5, MAPKAPK3, GPAM, MAP3K4, GM2A, CYP51A1, HIP1, FOXK2, CEP85, TRIM24, ALAS1, FKBP15, ZNF616, ZNFX1,
GPR137B, COL6A3, SLC2A6, DHCR24, STEAP1B, MTNAP1, STX3, SLFN5, BBS2, FBN2, GAS2L3, LAMA1, SOAT1, APBA2, NDRG1, PARS2, ZNF235, SLC20A1, TUBG1, NFX1, ZNRF3, SPAM1, NOTUM, KIFC1, DLEC1,
C1orf74, MFSD11, TSC1, SMCR8, TRMT1L, ZNF7, TRIM27, ZNF397, ZNF622, KDR, SLC22A23, ZNF746, ZNF623, GLMP, BTRC, TRIM11, CCDC136, TMEM38B, SFTPA2, SLC38A7, CYREN, PXMP4, NFATC2IP, SMOC1, MPRIP,
FHIP2B, FNIP2, PTPN21, HOMER3, VEGFC, IGFN1, MMP1, ATF7-NPFF, TMBIM6, SYNJ2, HSD17B2, CYBRD1, KCTD2, PDP2, PLIN4, ZNF775, GIGYF2, TECR, PEX11B, ABLIM3, TAOK2, CDCA8, ITPR3, ZNF696, PRR12,
SH3D19, VAC14, IDH1, DHDDS, TMEM229B, DUSP3, ZBTB40, MVD, MTCL1, EVC, HMGCR, URGCP, MCOLN3, CD68, HEXA, WASHC2C, MT1X, PPARGC1B, SCD, ZFYVE1, SLC6A8, SLC16A2, HOXC8, PLK2, TBX2,
LDLR, LPCAT1, ZNF84, ACACA, ASB13, WDCP, HIF1AN, FASN, LSM11, ZNF687, HPS6, SACK1D, ENO2, KIF18B, GBA1, ACVR1, WASHC2A, BHLHE41, MGAT4B, HEXB, GK, MT2A, CCDC127

Down-regulated or lower (489):
KRT16, MAP1LC3B, OTUD1, MTMR2, GATA6, KCTD11, ETF1, PAPPA, SERP1, RND3, SLC38A1, COLEC11, DUSP14, ID2, GPRC5B, KRT17, HBEGF, FOS, MCL1, ZXDB, GRPEL1, SEPTIN2, BAG1, HSCB, PRTFDC1,
ATXN10, ZFP36, HMGN1, MAFF, CUX2, LIF, PPP1R15B, IMPDH2, DNAAF2, RGCC, RHOA, ALDH6A1, MEF2C, PDLIM1, SERINC1, UBE2H, TRAF1, KLHL26, RRP12, FAM20A, YIPF5, CDK15, CPM, FOXN2, GINS2,
MIDEAS, BRIP1, MOAP1, LCA5, ARID5B, IL20RB, YWHAH, XBP1, GNA13, ELL, ANXA11, P3H2, ARL4A, MRFAP1, RIPK4, PRDX1, GPCPD1, MAPK6, MAGED1, VEGFA, TRAP1, GNG12, MIDN, CYB561, LONP1,
PABPC1, ZBTB43, P3R3URF-PIK3R3, H3-3B, NANOS1, ALCAM, MYBL2, MYCBP, SUGCT, IL11, EDN1, GABARAPL1, ZC3H12A, FNBP1, JPT2, KLHDC8B, EPHA3, KLF13, KDM2A, RIN1, ATP5PB, OSR2, PFKFB3, TP53BP2, KLHL5,
ARRDC2, REL, NFKBIA, JUND, RNASEH2A, H2AZ2, DNAJC6, ZNF593, NME1, PALS1, ANKRD28, RPL3, SMIM29, MCFD2, RPL7, NUDT4, RASGEF1B, LRRC59, CCNYL1, ZPR1, KRT80, ATP5PF, BBC3, TXN2, TRA2A,
BTG2, YARS1, BPGM, CPEB4, KRT86, EMP1, EHD1, RARA, NQO1, ZCCHC3, MATCAP2, IRF2BP2, PRMT1, COPS4, ARMC3, CDKN1C, KLHL21, ATP8B1, ARF4, CDK6, NEGR1, ESD, FLVCR2, CXCL8, BASP1,
NEK7, FHIP2A, CMSS1, EIF3F, PLK3, CCNL1, MAP4K5, BTG1, HERPUD1, PTPN14, SLC25A21, TSC22D3, GFM2, GADD45B, B4GALT1, DUSP6, ING1, PPP1R15A, DUSP12, SIRT1, GNL3, CS, DLC1, SDE2, CYSRT1,
SNX4, CSRNP1, SIK2, ZPLD1, ATP1B1, JMJD1C, LMNA, TRIP13, COPS3, ZNF367, NCEH1, PRPF38B, TSEN15, RTF2, HIC1, HAPSTR1, NEDD9, COL5A2, GLIPR1, PSAT1, TAX1BP1, PABPC4, SMAD7, CPEB2, PSTK,
RAB36, IER5L, WASF2, HMGN2, PRSS23, PER1, MYADM, TSC22D2, ETS2, BAG2, BNC1, H1-10, TMEM230, CDKN2AIP, KLF2, FOXC1, ANXA1, IL6, ZFP36L1, MRPS7, DPYSL3, PPP4R1, GPR183, MAP3K8, RGS3,
PVR, FGF13, SEPTIN11, TGIF1, TAGLN2, CRCP, YBX3, VDAC2, LOC102724023, MED21, VASP, KCNIP3, CLDN11, HMGB1, PPTC7, TMEM164, SLC25A37, MAGED2, KLHL15, NR1D2, RNF19B, SPATA2, PTHLH, FNDC3B, RPL14,
APOBEC3B, ATXN1, CEBPB, CNTN1, RPL5, SOX12, EZR, VGLL4, IKBIP, JUN, DUSP10, NANS, KLF11, WEE1, AKIP1, DNAJC15, EIF3I, SLC25A3, RGMB, CEBPD, ZFAND5, ATF3, EIF1, MAP7D1, ZNF267,
KLF10, PSMB2, RPL4, RAN, GRID1, FBXO33, ANKRD42, STK24, G6PC1, GALNT5, IGSF9B, RPS13, ZBTB5, STAC, RBM24, RBM3, MTHFD2, SNX7, RRAD, TOB1, CHML, GPR3, TUBA1B, FKBP4, IFRD1,
HECA, MAFK, RYBP, GTF3C6, ASAP2, TSC22D1, SCN3A, DSTN, TMOD3, SLC19A2, PSME1, GMNN, C5AR2, ATP5F1B, HIC2, PNMA1, SPTY2D1, AP2M1, ADGRE5, WNT7B, RPL15, PACSIN3, TLE4, CTNNB1, DLX2,
PROSER2, SEC61B, DUSP7, IL1RAP, ITPRIP, PTGS2, DNAJB4, C5AR1, CHCHD2, DNAJB9, RIC1, KLF9, ARSJ, GAPDH, TRIB1, CREB3L1, PDCD4, SEC23A, SIAH2, NFKBIZ, COPS6, HDGF, ZBTB21, COL3A1, TDG,
ATF4, TENT5A, NOCT, H2AZ1, IRS2, RGS2, WWC2, ALYREF, PRMT2IP, CTNNA1, ZBTB34, CHRAC1, CHMP1B, ALDH1L2, WIPF1, PPP1CB, KLF4, CTSC, CFAP77, ARL5B, CRISPLD2, THAP11, UBXN6, RPSA, KLF3,
TMEM14B, MDM2, PTGER2, DHX9, PPP3CA, KLHL28, TOB2, NDUFAB1, ADAMTS1, YOD1, DYRK3, GPD1L, NAT8, CSNK2B, RAB11FIP1, HSPB8, WTAP, ZNF614, PALLD, SNX3, BMF, HSPB1, IER2, LOC102724428, MTHFD1,
DDX3X, OR2T6, CCBE1, HIPK1, SEMA3C, MTHFD1L, UBC, SNIP1, NR4A1, FOSB, SLC25A25, BCOR, UBFD1, IGFBP4, RBM39, RNF168, FILIP1L, SGK1, LRRFIP1, RHOB, FOXE1, LARS1, MINAR2, TPM3, KDM6B,
UFM1, IRF1, BCAT1, WDR1, GORASP2, ZFP36L2, ORMDL1, TNFRSF10B, TIPARP, SOCS1, PDE5A, SH3BP4, YPEL5, PDGFA, TMEM14C, YWHAQ, PNRC1, TICAM1, RCC2, IRF2BPL, DNAJA1, UBL3, JAG1, CCDC80, NR1D1,
SERTAD3, MMP19, GRPEL2, PDE1A, PPY, HDGFL3, TET3, STK17B, SOX3, ARRDC3, BIRC3, SNAI1, ADAMTS12, PLCE1, EEF1A1, PCDH9, NINJ1, CD19, CRIM1, TAFA5, CARS1, SETBP1, PGAM4, TXNRD1, KLF6,
SPANXA2, FAM107B, TES, OSTC, CADPS, SKIL, BHLHE40, RGS4, HIPK3, CADM2, HDLBP, SEC24D, SH3D19, FLNB

Set: GSE193402 0 V 4 IMATINIB HUMAN
Study: GSE193402
